Organism: Homo sapiens
Source: Harmonizome dataset Tahoe Therapeutics Tahoe 100M Perturbation Atlas
Set type: drug perturbation
Association: gene-drug perturbation associations by differential expression of gene following drug perturbation
Measurement: gene expression by RNA-seq

Increased expression (100):
PABPC1, EEF2, ITGB1, TXNRD1, JMJD1C, HIVEP2, LAMB3, LOC112694756, MCTP1, EXT1, NAV3, MAPK8, HDAC9, STC1, ASAP1, PRRC2B, ENTPD7, ABL2, EEF1A1, UBR5, BHLHE40, SERPINE1, PSME4, ACTG1, OGA,
RPLP0, ARHGAP22, AGAP1, NAV2, PSMD14, SPTAN1, MAP2K1, CALU, HSPA9, ZBTB43, TM9SF3, MCL1, RASA2, ACTN1, ZEB1, UBR4, CREB5, UPP1, DYNC1H1, DGKI, CAPRIN2, AFF4, ANXA5, ANXA2, ZFAND3,
ADAM17, NUP58, TM4SF19, SMTN, ERBIN, MYH9, TMEM156, PTPN1, AGO2, SGMS2, SFTPA2, TOP2B, APP, PTK2, WDR26, SEC24D, TOMM34, MAST4, YWHAZ, MAP4K4, SETX, RUNX1, CHIC2, IGF2BP2, KLC1,
NIPBL, ABI1, CTNNA1, MKI67, CORO1C, FNIP1, ADTRP, APLP2, TNFRSF10D, MARCHF6, WNK1, CLTC, TFPI, MAPKAP1, ARPC2, RAD21, PPP2R2A, PGK1, FLNA, PSMD2, SAMD4A, MYL12A, USP9X, SDCBP, EIF4B

Decreased expression (100):
DLC1, MT2A, TTR, CALD1, PTMA, NABP1, FTL, HSP90AA1, TMSB10, RPL35A, FRMD6, RBPJ, ZNF438, RPL8, RPS6, SEMA3A, SMURF2, IFI16, HMGA2, BNC2, DIAPH3, RPS3, ARHGEF28, RPL36, RPLP1,
RPS19, RPL12, RPS8, HMGA1, ACACA, ENO2, RPL34, EIF5B, RPL28, RPS23, KRR1, PBX3, RPL13A, RAD51B, EIF4G3, GNAS, RAB3IP, SLC38A2, EEF1G, ISG15, RPL32, ESF1, HSPD1, TAS2R14, HSP90AB1,
S100A9, REV3L, CDK6, RPS29, ADAMTS6, TIMP1, SLC44A1, SAMD12, CMSS1, UGGT2, RPL31, ZCCHC7, CNTLN, KTN1, STARD13, VWA8, TRIO, SERBP1, NPR2, RPL19, ZKSCAN1, FRMD4A, MTHFD1L, ACAP2, NUFIP2,
CSPP1, MTAP, RPL23, PPP1R9A, RPS11, MLLT10, MMAB, MX1, CCDC138, DLG1, COTL1, PHACTR4, RPS25, KDM3A, RPS2, PARP1, RPL35, RPL26, FAM13A, SSR3, STAU1, LCORL, EFNB2, MAP3K5, CCT6A

Gene set: Cyclosporin A_RKO
Cyclosporin A perturbation in RKO cell line (Tahoe Therapeutics)
